Organism: Homo sapiens
Source: Harmonizome dataset CM4AI KOLF21J CRISPRi Gene Perturbation Atlas
Set type: gene perturbation
Association: gene-gene perturbation associations by differential expression of gene A following perturbation of gene B
Measurement: gene expression by RNA-seq

Increased expression (217):
PTGDR2, WDR87, AKR7L, PRICKLE4, HCRTR1, ZEB2, HGD, OR10A4, MUC5B, TREM2, KIRREL2, ARHGDIB, TLE6, PRB4, KLHL30, PCDHA8, PCDHA2, CPNE6, PRB1, RAET1E, PRL, SCNN1G, TAL2, ERAP2, TPRX1,
BTBD16, OR5A1, RBP4, MNX1, ASCL1, NLRP5, FAM9C, PRR27, OR4D9, TRPV3, NOTUM, LCN15, KHDC3L, UMODL1, NPIPA3, MUC22, B3GNT9, CDCP2, OR56B2, CCN3, VSIR, STING1, ZNF726, PNLIPRP1, SIM1,
RCVRN, SPI1, RNF227, H2BC3, CLEC20A, FAM240A, MAP3K4-AS1, CIMIP3, CIMAP1D, CD8B2, MYMK, PEAK3, MUCL3, FAM90A24, SRGN, ENKUR, RNF113B, MIP, AWAT1, ADGRG1, TLR1, LRIT1, CXCL16, AKR1D1, KCNT1,
C6, SAMD11, ASB9, RAB36, GATA3, ABCB11, WNT9B, NPIPB8, GPR85, PNPLA1, TEX101, PCDHA13, ERICH4, B4GALNT1, HAMP, LHX2, MOG, CALHM3, AKR1B15, SMIM10, ITGBL1, MBOAT4, CYTH4, C1orf105, SERPIND1,
DHRS7C, CD177, TAS2R50, CAMK2B, CATIP, KLK15, LRRK2, HRCT1, RGCC, KLK5, KLK3, TEKT5, RSPH10B, ALDH3B1, SVOP, MRPS10, UTS2R, CHIT1, TPSB2, ACSM5, LST1, ADAM20, FUT3, TRPM8, ALLC,
CLCA1, DMRTC1, TMEM86B, SNTN, LAMB3, MEPE, SLC34A2, FADS6, TEX26, OR52N2, PDK4, TYR, GH2, WDFY4, TRPM2, SERPINB7, GREM1, BHLHA15, NPNT, PRDM1, SLC39A4, COQ10B, LACTB2, DNAH1, TXNL1,
SATL1, TSLP, NCAPG, PHAF1, FKBP3, PRB2, PABPC1L2A, TBCB, GABRA5, ZNF335, EIF4EBP3, EIF1AX, KCNQ1, RTEL1, LAG3, CUTC, EGR2, ENTPD2, UBALD2, PRKCG, DCLK3, CD300A, FLI1, SCIMP, DNAJC28,
NUTM2G, SLC47A2, TRABD, ELOC, COMMD5, ENTPD3, PRR4, STX16, CNPPD1, CRISPLD2, USF3, VCF1, ABCC2, UEVLD, LETM2, RFX3, CD70, MFSD11, FAAP100, MED28, SERPINB9, GFRA2, JMJD1C, AGO3, SCO2,
ORC2, PPP1R21, ZNF286A, BTAF1, TRPV4, ECE2, TGM2, CDH18, MTCL1, BRAT1, SH3D19, C1orf56, ZNF136, HUS1, CDAN1, NFE2L1, ERCC8

Decreased expression (131):
- CYP2E1 (cytochrome P450 family 2 subfamily E member 1)
- NKPD1 (NTPase KAP family P-loop domain containing 1)
- MIA (MIA SH3 domain containing)
- ST18 (ST18 C2H2C-type zinc finger transcription factor)
- ARGFX (arginine-fifty homeobox)
- BIN2 (bridging integrator 2)
- SCN7A (sodium voltage-gated channel alpha subunit 7)
- ABCA13 (ATP binding cassette subfamily A member 13)
- FZD4 (frizzled class receptor 4)
- MLANA (melan-A)
- PUS10 (pseudouridine synthase 10)
- YPEL4 (yippee like 4)
- NECTIN4 (nectin cell adhesion molecule 4)
- AOC1 (amine oxidase copper containing 1)
- CALCA (calcitonin related polypeptide alpha)
- TMEM176B (transmembrane protein 176B)
- BTK (Bruton tyrosine kinase)
- OR10A2 (olfactory receptor family 10 subfamily A member 2)
- P2RY2 (purinergic receptor P2Y2)
- CA7 (carbonic anhydrase 7)
- BAAT (bile acid-CoA:amino acid N-acyltransferase)
- PCDHB10 (protocadherin beta 10)
- TMIE (transmembrane inner ear)
- CCDC17 (coiled-coil domain containing 17)
- BMP3 (bone morphogenetic protein 3)
- THPO (thrombopoietin)
- LRRC8C-DT (LRRC8C divergent transcript)
- GCOM1 (GCOM1, MYZAP-POLR2M combined locus)
- PACC1 (proton activated chloride channel 1)
- ZPBP (zona pellucida binding protein)
- ALKAL1 (ALK and LTK ligand 1)
- P2RX2 (purinergic receptor P2X 2)
- CHRNA1 (cholinergic receptor nicotinic alpha 1 subunit)
- HSD11B1 (hydroxysteroid 11-beta dehydrogenase 1)
- TAFA3 (TAFA chemokine like family member 3)
- GREP1 (glycine rich extracellular protein 1)
- TF (transferrin)
- ADAM12 (ADAM metallopeptidase domain 12)
- AMH (anti-Mullerian hormone)
- PFN4 (profilin family member 4)
- INSL6 (insulin like 6)
- CCN5 (cellular communication network factor 5)
- PAGE4 (PAGE family member 4)
- CASQ1 (calsequestrin 1)
- SAMSN1 (SAM domain, SH3 domain and nuclear localization signals 1)
- NFATC2 (nuclear factor of activated T cells 2)
- FRZB (frizzled related protein)
- ZNF572 (zinc finger protein 572)
- PLPPR2 (phospholipid phosphatase related 2)
- MBNL3 (muscleblind like splicing regulator 3)
- FOXO6 (forkhead box O6)
- MZT2A (mitotic spindle organizing protein 2A)
- ADORA1 (adenosine A1 receptor)
- DDIT3 (DNA damage inducible transcript 3)
- ENPP4 (ectonucleotide pyrophosphatase/phosphodiesterase 4)
- C2CD3 (C2 domain containing 3 centriole elongation regulator)
- AGER (advanced glycosylation end-product specific receptor)
- GPRIN2 (G protein regulated inducer of neurite outgrowth 2)
- C2CD2L (C2CD2 like)
- DPP4 (dipeptidyl peptidase 4)
- PPM1E (protein phosphatase, Mg2+/Mn2+ dependent 1E)
- TRNP1 (TMF1 regulated nuclear protein 1)
- GNPAT (glyceronephosphate O-acyltransferase)
- RPL39L (ribosomal protein L39 like)
- YY1 (YY1 transcription factor)
- VAPA (VAMP associated protein A)
- TOR4A (torsin family 4 member A)
- GNMT (glycine N-methyltransferase)
- CA3 (carbonic anhydrase 3)
- SLC25A20 (solute carrier family 25 member 20)
- H2BC12 (H2B clustered histone 12)
- CHRNB4 (cholinergic receptor nicotinic beta 4 subunit)
- TTYH1 (tweety family member 1)
- NDUFA3 (NADH:ubiquinone oxidoreductase subunit A3)
- IGSF10 (immunoglobulin superfamily member 10)
- EBF3 (EBF transcription factor 3)
- PDK1 (pyruvate dehydrogenase kinase 1)
- KATNIP (katanin interacting protein)
- TMEM97 (transmembrane protein 97)
- AKAP1 (A-kinase anchoring protein 1)
- SHC2 (SHC adaptor protein 2)
- ADAMTS18 (ADAM metallopeptidase with thrombospondin type 1 motif 18)
- RASD1 (ras related dexamethasone induced 1)
- FERMT3 (FERM domain containing kindlin 3)
- BEND4 (BEN domain containing 4)
- FIGNL1 (fidgetin like 1)
- ULK2 (unc-51 like autophagy activating kinase 2)
- PIK3R1 (phosphoinositide-3-kinase regulatory subunit 1)
- UBE2E3 (ubiquitin conjugating enzyme E2 E3)
- GBX1 (gastrulation brain homeobox 1)
- ADAMTS9 (ADAM metallopeptidase with thrombospondin type 1 motif 9)
- KIAA1549L (KIAA1549 like)
- PDE8B (phosphodiesterase 8B)
- TSPAN12 (tetraspanin 12)
- PRPS2 (phosphoribosyl pyrophosphate synthetase 2)
- MXD3 (MAX dimerization protein 3)
- SRRD (SRR1 domain containing)
- HGS (hepatocyte growth factor-regulated tyrosine kinase substrate)
- LAMB2 (laminin subunit beta 2)
- FRMPD2 (FERM and PDZ domain containing 2)
- PARP12 (poly(ADP-ribose) polymerase family member 12)
- R3HDM1 (R3H domain containing 1)
- EGLN2 (egl-9 family hypoxia inducible factor 2)
- SF3A1 (splicing factor 3a subunit 1)
- ARF3 (ARF GTPase 3)
- TM7SF3 (transmembrane 7 superfamily member 3)
- ZBTB11 (zinc finger and BTB domain containing 11)
- PARP6 (poly(ADP-ribose) polymerase family member 6)
- SLC6A11 (solute carrier family 6 member 11)
- PAK1 (p21 (RAC1) activated kinase 1)
- AKR1E2 (aldo-keto reductase family 1 member E2)
- TNFSF13B (TNF superfamily member 13b)
- PPP2R3A (protein phosphatase 2 regulatory subunit B''alpha)
- LEPR (leptin receptor)
- CEP70 (centrosomal protein 70)
- FRG1 (FSHD region gene 1)
- NEK9 (NIMA related kinase 9)
- CDIN1 (CDAN1 interacting nuclease 1)
- KLKB1 (kallikrein B1)
- TEAD4 (TEA domain transcription factor 4)
- CCDC88B (coiled-coil and HOOK domain protein 88B)
- ZNF624 (zinc finger protein 624)
- SRGAP3 (SLIT-ROBO Rho GTPase activating protein 3)
- SH3BP2 (SH3 domain binding protein 2)
- CHAF1B (chromatin assembly factor 1 subunit B)
- COG3 (component of oligomeric golgi complex 3)
- PPM1F (protein phosphatase, Mg2+/Mn2+ dependent 1F)
- OSBPL7 (oxysterol binding protein like 7)
- OXTR (oxytocin receptor)
- ZBTB49 (zinc finger and BTB domain containing 49)
- TIMM29 (translocase of inner mitochondrial membrane 29)

Gene list: DAB2IP
DAB2 interacting protein. DAB2IP is a Ras (MIM 190020) GTPase-activating protein (GAP) that acts as a tumor suppressor. The DAB2IP gene is inactivated by methylation in prostate and breast cancers (Yano et al., 2005 [PubMed 15386433]).[supplied by OMIM, May 2010] (NCBI Entrez Gene Database, 153090)
